# CPC020 PC3 6H-mebendazole-10.0

Organism: Homo sapiens
Source: Enrichr library LINCS L1000 Chem Pert
Set type: genes differentially expressed after treatment with a drug or compound
Resource: https://clue.io/

Up-regulated or higher (11):
- AP2S1 (adaptor related protein complex 2 subunit sigma 1)
- AP3S2 (adaptor related protein complex 3 subunit sigma 2)
- BABAM2 (BRISC and BRCA1 A complex member 2)
- BRD4 (bromodomain containing 4)
- C11orf71 (chromosome 11 open reading frame 71)
- CHRNG (cholinergic receptor nicotinic gamma subunit)
- CROCC (ciliary rootlet coiled-coil, rootletin)
- DTNB (dystrobrevin beta)
- GFAP (glial fibrillary acidic protein)
- TAF4 (TATA-box binding protein associated factor 4)
- UBE2C (ubiquitin conjugating enzyme E2 C)

Down-regulated or lower (24):
ADAMTS7, ADRA1A, AK2, AKAP13, APMAP, ASB4, ATG3, BBS4, CALU, CDC14B, CHGA, CLN5, CLTB, CPNE6, CREBBP, ENPP1, HLA-DRA, IL16, RBMS1, RNASEH2A, RNMT, SSTR3, TMEM230, ZXDB
